Organism: Homo sapiens
Source: Harmonizome dataset Tahoe Therapeutics Tahoe 100M Perturbation Atlas
Set type: drug perturbation
Association: gene-drug perturbation associations by differential expression of gene following drug perturbation
Measurement: gene expression by RNA-seq

Increased expression (100):
HSP90AB1, AKAP12, HSP90B1, ITPR2, RAD51B, HNRNPA2B1, ZCCHC7, KRT18, DNAJC5, TPM3, HSP90AA1, KCNMA1, GFPT1, ERO1A, HNRNPU, TPM2, VIM, MCL1, PRELID2, PHF20, KTN1, PRKDC, AGAP1, PYGL, YBX1,
MYH9, HDGF, PPFIBP1, ENO1, PGK1, RYR3, MACF1, XPO1, CANX, RPL7, CEP250, ATXN1, PCBP2, HNRNPA1, HSPD1, GOLGB1, CSDE1, AEBP2, EIF4B, SMG1, RABGAP1L, ANP32E, LDHA, SHANK2, AHNAK,
AKAP9, CALR, PTMA, SFTPA2, LMAN1, WWOX, EEF1A1, TMBIM6, IMMP2L, MSH6, BPNT2, PA2G4, PDIA3, ANKRD36, ESYT2, TSR1, NUP58, MDGA2, HNRNPH3, SUPT16H, CEP192, SF3B1, HYOU1, FAM168A, FAM13A,
TOMM20, FNDC3B, APTX, NPM1, EEF2, FXR1, ATRX, EPRS1, YWHAE, DST, NSD1, PDE4D, CTTN, DNAJA1, AFF3, COPA, P4HA1, HNRNPA3, MYL6, XPOT, OGA, PRKCE, CCT7, UBN2, SET

Decreased expression (100):
- TXNRD1 (thioredoxin reductase 1)
- TFPI2 (tissue factor pathway inhibitor 2)
- EGR1 (early growth response 1)
- OSMR (oncostatin M receptor)
- SMURF2 (SMAD specific E3 ubiquitin protein ligase 2)
- TMSB10 (thymosin beta 10)
- GAPDH (glyceraldehyde-3-phosphate dehydrogenase)
- CDK17 (cyclin dependent kinase 17)
- KPNA4 (karyopherin subunit alpha 4)
- YBX3 (Y-box binding protein 3)
- SLC38A2 (solute carrier family 38 member 2)
- ELL2 (elongation factor for RNA polymerase II 2)
- NABP1 (nucleic acid binding protein 1)
- ZFAND3 (zinc finger AN1-type containing 3)
- IGF1R (insulin like growth factor 1 receptor)
- NFE2L2 (NFE2 like bZIP transcription factor 2)
- SPRED2 (sprouty related EVH1 domain containing 2)
- RAB7A (RAB7A, member RAS oncogene family)
- GNB1 (G protein subunit beta 1)
- STAT1 (signal transducer and activator of transcription 1)
- EML4 (EMAP like 4)
- TM4SF1 (transmembrane 4 L six family member 1)
- VCL (vinculin)
- CAMKMT (calmodulin-lysine N-methyltransferase)
- KLF6 (KLF transcription factor 6)
- PHLDA1 (pleckstrin homology like domain family A member 1)
- NFAT5 (nuclear factor of activated T cells 5)
- EXT1 (exostosin glycosyltransferase 1)
- MT2A (metallothionein 2A)
- TPI1 (triosephosphate isomerase 1)
- SPAG9 (sperm associated antigen 9)
- LATS2 (large tumor suppressor kinase 2)
- JMJD1C (jumonji domain containing 1C)
- PHLDB2 (pleckstrin homology like domain family B member 2)
- GNAS (GNAS complex locus)
- MARCHF4 (membrane associated ring-CH-type finger 4)
- ACTG1 (actin gamma 1)
- SLC4A7 (solute carrier family 4 member 7)
- FTL (ferritin light chain)
- ATP1B3 (ATPase Na+/K+ transporting subunit beta 3)
- CTTNBP2NL (CTTNBP2 N-terminal like)
- CCNL1 (cyclin L1)
- CALD1 (caldesmon 1)
- RIGI (RNA sensor RIG-I)
- PTPN12 (protein tyrosine phosphatase non-receptor type 12)
- RPS6 (ribosomal protein S6)
- ATXN2 (ataxin 2)
- RHEB (Ras homolog, mTORC1 binding)
- HERC4 (HECT and RLD domain containing E3 ubiquitin protein ligase 4)
- RAP1B (RAP1B, member of RAS oncogene family)
- TMEM41B (transmembrane protein 41B)
- CD44 (CD44 molecule (IN blood group))
- DNAH14 (dynein axonemal heavy chain 14)
- FHL2 (four and a half LIM domains 2)
- BRAF (B-Raf proto-oncogene, serine/threonine kinase)
- CRK (CRK proto-oncogene, adaptor protein)
- RASAL2 (RAS protein activator like 2)
- TFPI (tissue factor pathway inhibitor)
- VMP1 (vacuole membrane protein 1)
- KLF7 (KLF transcription factor 7)
- ZFR (zinc finger RNA binding protein)
- DOCK3 (dedicator of cytokinesis 3)
- ITFG1 (integrin alpha FG-GAP repeat containing 1)
- MYL12B (myosin light chain 12B)
- PNPT1 (polyribonucleotide nucleotidyltransferase 1)
- ARL6IP1 (ARL6 interacting reticulophagy regulator 1)
- CAVIN1 (caveolae associated protein 1)
- EIF4A1 (eukaryotic translation initiation factor 4A1)
- E2F3 (E2F transcription factor 3)
- NF1 (neurofibromin 1)
- PLSCR1 (phospholipid scramblase 1)
- ATP11A (ATPase phospholipid transporting 11A)
- SPIDR (scaffold protein involved in DNA repair)
- MAP3K14 (mitogen-activated protein kinase kinase kinase 14)
- UBE2D3 (ubiquitin conjugating enzyme E2 D3)
- PFN1 (profilin 1)
- DCBLD2 (discoidin, CUB and LCCL domain containing 2)
- PAFAH1B1 (platelet activating factor acetylhydrolase 1b regulatory subunit 1)
- EIF1 (eukaryotic translation initiation factor 1)
- SRGAP1 (SLIT-ROBO Rho GTPase activating protein 1)
- RPLP1 (ribosomal protein lateral stalk subunit P1)
- RPS15 (ribosomal protein S15)
- PARP14 (poly(ADP-ribose) polymerase family member 14)
- WSB1 (WD repeat and SOCS box containing 1)
- SMURF1 (SMAD specific E3 ubiquitin protein ligase 1)
- TASOR2 (transcription activation suppressor family member 2)
- CNOT2 (CCR4-NOT transcription complex subunit 2)
- CLDN1 (claudin 1)
- NR4A3 (nuclear receptor subfamily 4 group A member 3)
- USP15 (ubiquitin specific peptidase 15)
- POTEF (POTE ankyrin domain family member F)
- DDX5 (DEAD-box helicase 5)
- NCOA1 (nuclear receptor coactivator 1)
- DHFR (dihydrofolate reductase)
- RPL35A (ribosomal protein L35a)
- CLIP1 (CAP-Gly domain containing linker protein 1)
- AP1S3 (adaptor related protein complex 1 subunit sigma 3)
- ITGB1 (integrin subunit beta 1)
- TOPBP1 (DNA topoisomerase II binding protein 1)
- ARPC5 (actin related protein 2/3 complex subunit 5)

Gene list: Rifaximin_NCI-H23
Rifaximin perturbation in NCI-H23 cell line (Tahoe Therapeutics)
